# ULK-101_A549

Organism: Homo sapiens
Source: Harmonizome dataset Tahoe Therapeutics Tahoe 100M Perturbation Atlas
Set type: drug perturbation
Association: gene-drug perturbation associations by differential expression of gene following drug perturbation
Measurement: gene expression by RNA-seq

ULK-101 perturbation in A549 cell line (Tahoe Therapeutics)

Increased expression (100):
CRIM1, NPM1, HSP90AB1, PABPC1, PCBP2, ABTB2, PPP1R15A, MDM2, HNRNPA1, BIRC3, ARHGAP26, SPAG9, FTL, PLOD2, RPL12, HSP90AA1, FAM107B, TNIP1, HIVEP2, ARIH1, GPRC5A, TKT, SOD2, NAP1L1, RPLP0,
LOC102724023, ZNF207, EEF2, RACK1, FNDC3B, GBE1, WDR43, RPS17, P4HA1, HSPD1, ARB2A, DNAJC5, YWHAE, ZSWIM6, EEF1A1, AXL, SMYD3, RPS12, SMG1, COXFA4L3, CSGALNACT2, RPS2, TIPARP, PPM1D, ELL2,
IRAK2, RPS4X, XRCC5, AKAP9, FMNL2, BNIP3L, XPO1, EREG, FOSB, CA8, LOC112694756, RPLP1, TXNRD1, HELZ, GPATCH2L, ASCC3, MTHFD2, RPS8, FOSL1, HNRNPDL, ARL5B, NGLY1, RPL7, RYBP, SFTPA2,
EFL1, MAP4K3, TNFAIP3, FA2H, RAD23B, ETS1, NFKB1, RPS19, PHLDA1, GPHN, MCTP1, APLP2, DSTN, MSN, BHLHE40, SHB, TRA2A, RIOK3, TMTC2, RBPJ, NBAS, HNRNPC, GPBP1, TPM3, RPL18

Decreased expression (100):
PDE4D, AKAP12, IGFBP3, IGFBP4, TMSB10, PHLDB2, TPT1, PAPPA, NDRG1, AKR1C2, DOCK5, ACTG1, PDE10A, SERPINE1, KRT81, TM4SF1, GAPDH, VCL, EHBP1, MAML3, OSMR, BASP1, ANXA2, AUTS2, CSGALNACT1,
EXT1, EFNA5, MT2A, ZMYND8, ITGB1, BICC1, ZFHX3, CD55, TFPI, ABCC3, PRKCA, ZBTB20, MT1X, RIN2, PTPRM, HSPA5, TPM1, ASPH, CMIP, ACTN4, PITPNC1, LRRFIP1, ATP1B1, TNS3, SLC35F3,
MAP1B, NRG1, ARHGAP5, ARL4C, DCBLD2, THSD4, ANXA4, NTN4, HSP90B1, ABTB3, NUCKS1, PARD3, PTMA, RNF213, EIF1, TPM4, RPL35A, RPS27A, H1-0, ALCAM, RPL37A, POTEF, S100A6, EGFR, NCOA7,
SHANK2, NHS, CUX1, PMEPA1, MKI67, ATRX, HLA-B, MYO1E, ERGIC1, CAVIN1, EPAS1, MAP3K20, CALM2, RAI14, PDE8A, PARP4, PARP14, CP, ZFP36L1, IFI6, HMGA2, COL4A5, BMERB1, LPP, SRGAP1
